# CRCGN015_HEPG2_48H:P23

Organism: Homo sapiens
Source: Harmonizome dataset Carcinogenome Chemical Perturbation Carcinogenicity Signatures
Set type: small molecule perturbation
Association: gene-small molecule perturbation associations by differential expression of gene following small molecule perturbation
Measurement: gene expression by L1000 assay

dibenzo[a,h]pyrene 33.49 um perturbation at 48 h in HEPG2 (Carcinogenome)

Increased expression (650):
CDPF1, INPP1, CEMIP2, ABHD4, POLD4, FHL2, DDB2, PHLDA3, CYTH1, RALB, DRAP1, MAPK13, IL4R, XPC, TRIB1, MICALL1, FDXR, TP53I3, SERPINE1, FOSL1, RRAGC, FSTL3, REXO2, IER3, MICAL1,
TIGAR, H2BC21, DUSP6, INO80B, PARP3, SCRN1, BTG2, EPHA2, BLCAP, LRP10, AEN, CCDC86, MAPKAPK2, LOC122526780, ZMAT3, ZNF79, TUT7, EPS8L2, TNFRSF10B, PLK3, MYH9, HECTD3, LOC102724023, FASN, TBK1,
SPSB1, MVP, VAT1, ATOSB, SQSTM1, OSGIN1, GMIP, GABARAPL1, ANKRA2, ABCC1, PNPLA6, RNF103, SKIC2, RIPK1, TERF2IP, FURIN, STAT6, NUDT9, MAPKBP1, RAP1GAP, FPGS, SMAD3, GPC1, CDIP1, ABCB6,
PSMD2, GIPC1, CCDC90B, PLEKHM2, PINK1, GNAI1, ABCC10, GSDME, CALCOCO1, ITPKC, PRKCD, ITGAV, CHIC2, SOX4, CHPF2, BATF, SYNRG, BECN1, BDH1, ZFAND5, TIMP2, CDA, STOM, S100A3, AOX1,
ELL2, ATG2A, CES2, MDM2, DYRK3, CXCR4, DUSP14, ZNF358, RABL6, MAP1LC3B, P4HA2, SMIM40, HSPA4L, TXNRD1, SOCS2, SQOR, TRIP10, YPEL5, POLL, CDK9, SDC4, BAAT, KCMF1, PHF1, DNAJB1,
LYPLA2, HEBP1, DOK4, WDR46, POMGNT1, RPS27L, LIF, SLC2A1, LAMB3, MCOLN1, ASCC3, PFN2, HTATIP2, EIF2B4, GCC2, PMAIP1, CAPRIN2, INPPL1, ACADVL, EXOC2, ZNF276, DOK7, CCDC92, H2AC6, RNF25,
RIOK3, ABI1, CDC50A, COL17A1, TRIP12, FAT1, MAP7D1, GDI1, EIF4G3, TFE3, RCBTB1, PXDC1, KDM3A, AMPD2, WASHC3, EGR1, KDM5C, SPATA20, STK17A, FAM50A, COQ10B, WDR13, FBRS, TXLNA, PERP,
CDS2, GIT1, ACOT9, BCAR3, TNFRSF12A, TIMM17B, TCF15, CCSER2, PDLIM7, TRAPPC14, DNAJB2, HABP4, RING1, NFKBIL1, DAPK3, MACF1, CHMP1B, ULK1, ATP6V0E1, STAMBP, PLEC, NAV2, KDM6B, GTF3C1, HSPBAP1,
ZBTB17, MEAF6, GOLGB1, TOMM34, TP53TG5, SEMA6C, ACBD4, IL32, YIPF3, LOC124904942, PLSCR3, CTF1, SYNGR3, CST4, NECAP2, EIF2B2, MAP2K3, TMUB2, CDC34, METTL22, ADGRG1, KCTD17, UBE2Q1, VPREB1, FHIP2B,
IGF2R, RAB11FIP5, ITGA5, HOXA3, BCL2L1, STXBP2, CPSF4, ATG4A, FXR2, COL7A1, SHC2, MAFG, KRT17, ZSWIM8, ARL6IP5, ARHGEF5, MGAT4B, CHST15, ABCG1, SLC25A28, FAM174C, MCL1, RALGDS, INPP5D, PLEK2,
EDN2, DDA1, TUBG2, WBP1L, ABCC3, PSMD14, SRC, ID2, CLIP4, FOSL2, BCORL1, LOC127933115, AP1G2, KIFC3, PPP3CC, LOC102724428, PSMB5, KIF3C, CARD10, BORCS8, BHLHE40, MAFK, SMURF1, ARSD, HSPB1,
RABGGTA, GPBP1L1, PNRC2, PPP4R1, CTTN, GNL1, PPME1, HIF1A, IP6K2, MBD1, OGDH, LTBR, WHRN, ZBTB38, LPIN1, SNRNP27, ASAP2, CCDC93, ERCC5, SURF2, TBX3, NELFE, IQCB1, MIDEAS, NOP2,
SLC75A1, TNPO1, RAB7A, PARP12, CABYR, APOBEC3C, DCTN1, SEMA3G, SLC25A22, BBC3, RABAC1, TWF2, RHOC, WDR26, THSD1, VPS37C, SUPT6H, ZMPSTE24, ANGPTL4, SEC14L2, AVPI1, UBAP1, SLC38A7, ARID4B, HTRA2,
ARSA, BSDC1, MFSD1, PDCD6IP, APOL2, TNFRSF1A, DUSP3, ZBTB20, NPPA, PPP1R13L, RABEP2, SLC35F6, EVX1, CAPN10, APPL2, PHC2, MUL1, CLCN7, NINL, EGFR, TRAFD1, CAVIN1, QSOX1, SLC9A1, MKLN1,
GHITM, ZBTB43, GTPBP2, GBA1, KDM4B, CNKSR1, RUBCN, PTGES, APBA3, GRB10, H2AC19, CAP1, ORAI3, MKNK1, HDAC7, TRAK1, LMNA, CGB8, RABGEF1, BAZ1A, UBE2H, CD2BP2, FBN2, DDX27, SMPD1,
HHAT, FLRT2, SUPT7L, PRDM4, ZNF446, CLTB, DCUN1D2, TLE6, CLBA1, TRIM38, ETFB, CD8A, JUN, CST2, RYBP, TSC22D4, TRABD, NADSYN1, PI4K2A, PPL, CIC, NECTIN2, CNPPD1, UBTD1, HCFC2,
RHOF, MSL1, CDIPT, WIPF2, ADA, ROM1, ABTB2, EDA2R, VPS54, PORCN, RFNG, IRX4, HSF2BP, VPS4B, SLC12A4, USP15, PLXNB2, NKX6-1, HMOX2, PSD4, GLRX, GPR87, CAVIN2, CLIP2, OSBPL2,
SLC6A11, VOPP1, FABP4, ADGRE5, DRAM1, SUGCT, CTSF, LRFN4, YJU2B, GABARAP, TMEM127, ADAM17, IL2RA, SETBP1, DSG2, TBC1D3G, PGPEP1, EIF4A2, NCF2, LPGAT1, EXD3, VDR, NEK9, CASC3, ZBTB22,
ANKLE2, CLEC16A, CLDN4, KCTD9, ANXA4, ELF4, DENND3, NOTCH1, ZNF219, OPTN, RFX5, MN1, SLC12A7, ARHGEF18, SNAPC2, BIRC7, BLVRA, WDR44, KPNA4, SCPEP1, INKA2, CEP170B, TCP11L1, KAT2A, TNS4,
RIC8A, UNC13D, EEF1A2, TAX1BP1, TIPARP, CIDEC, ARID5A, GBP2, ACTR3, ATG4B, RIN1, MTCL1, MARCHF5, PHF11, SLIT2, EPAS1, CRISPLD2, TUT1, ZNF419, ACTR1A, DNAJB4, BMP1, CSK, EVC, SFTPA2,
CYB561D2, ZFHX3, RPS6KA1, PEX13, MMP24OS, GADD45A, SGSH, LPIN2, SLC35F2, PPP2R5E, NBEAL2, MOSPD1, RASGRP3, CATSPERH, KIZ, ZNF574, MOSPD3, CSRNP2, OXCT2, HLA-A, SLC30A1, CPLX3, KEAP1, DLX2, ATP13A2,
OFD1, MICALL2, FLNA, TRIM8, MARK4, PROCR, RIC8B, R3HDM4, ECE1, VPS9D1, BEST1, ITSN2, HSD17B14, TRPV4, COQ4, TOLLIP, CYP24A1, IFI27, TMC7, ZC3H12A, CLPX, CYP1A1, TMBIM1, DYNC1I2, ZNF562,
GNL2, ZNF274, PLOD2, SAMD9, RRP12, SRP14, TNK1, CREBL2, PLD2, FOXO1, PALLD, TMEM140, CLIP1, DST, SFXN3, UFM1, MATN4, BCL10, NFKBIA, LYPD3, MAF, TMEM106B, ASB6, TMEM50A, PHF20L1,
AHNAK2, PLXNA1, CLK3, ARFGAP1, ENAH, AKR1C3, POLH, ZNF226, ITPA, FAH, ATP6V1A, ATF3, CAPZA1, ATP1B3, PMP22, TSG101, DGKA, FOSB, SUGP1, DHX16, CXCL13, EIF1B, TNFSF4, TMEM40, SLC2A6,
PEX16, KLRC4-KLRK1, RNF11, PRB3, WDR1, KIFBP, SEC24C, CYP11B2, BBX, TSPY2, LHB, MBNL2, CLTC, RHOD, EML3, NPTN, TMEM132A, TBC1D2, B3GAT3, POLGARF, DNASE1L1, KLC1, HIF1AN, AP5Z1, GP1BA,
USP5, ACVR1, EFNB1, LTK, LGALS3BP, CD9, RGL2, FAM13B, THBS3, ITPR3, GCNT3, ADGRD2, TYK2, DYNC1H1, P3H3, MYT1, MED15, RABGAP1, TM4SF1, ATP6V1G1, NPIPB6, ZNF337, RASAL2, BDKRB2, TUFT1

Decreased expression (753):
MCM3, STMN1, NUP85, CCNA2, CDC20, BIRC5, LBR, MCM6, KIF15, TNFRSF21, LMNB1, UBE2C, CCNB2, HADH, TRMT5, KIF4A, MAD2L1, RFC4, SPC25, OIP5, CDT1, PLK1, LSM6, ZWINT, PROM1,
KIF20A, GINS1, CDC45, TK1, MCM5, NCAPG2, GINS2, CDK1, NEIL3, AURKB, TOP2A, PSRC1, HMMR, CCNB1, MCM7, DSCC1, MIS18A, EZH2, NUCB2, FDFT1, HAT1, H2AX, MYBL2, MCM4, DLGAP5,
ELOVL6, RFC3, USP1, PYCR1, CDC23, HMGN2, HMGB2, PECR, SNRPA, MCM10, CEBPA, HMGCS1, MRPL48, ARHGAP11A, DCK, MTFR1, UXT, RPA3, NSMCE4A, KIF18B, DUT, ASF1B, PGM1, TRIP13, DEPDC1,
KIF11, AUNIP, MSH2, GGCT, PRC1, FIRRM, TMEM97, FEN1, CDC6, ELP4, WDR76, NUSAP1, TMPO, ITGB3BP, CFAP20, GPHN, FBXO5, NLRP4, MRPL58, CDC7, SPAG5, TTK, NDC1, MTHFD1, RNF130,
PPIH, NUDT1, MRPL11, E2F8, ALDOC, SKA1, PLK4, ASPM, DHFR, MRPL16, MTERF3, DET1, NASP, ASS1, FOXM1, CDC25C, TAF5, HMGCR, HPRT1, NCAPD2, APOH, RFC2, MRPS7, EXO1, PSMG1,
NCAPH, EXOSC8, IDH2, POLE2, BRCA1, BUB1B, CENPA, VRK1, RACGAP1, FANCI, FBL, UBR7, TPX2, PRIM1, TMA16, CENPQ, SLCO4C1, BORA, ATAD2, PDSS1, PHGDH, TOPBP1, NEK2, TDP1, NIF3L1,
TIPIN, MAGEH1, CEP57, PSIP1, ZNF124, POLA2, LSM5, CLN6, CDK4, DPP6, CDCA3, CENPU, CSE1L, MPC2, SUV39H1, HERPUD1, OPCML, COQ3, RPS4Y1, NUDT15, CENPE, VAV3, WDHD1, HJURP, MCMBP,
EBAG9, B4GALT6, DCP2, LSM3, KIF14, UNG, SIVA1, PIMREG, ITM2C, FRAT2, LIAS, POLE3, POLR1A, RPUSD2, MKI67, RRM1, THEM6, NDC80, HACD3, ASRGL1, ZDHHC4, POLA1, IFITM1, PBK, CETN3,
NUP37, LSM4, MRPL12, FANCC, UBA2, DTL, XYLT1, HMGN1, UBE2V2, ADSL, CKS1B, ANAPC15, E2F1, SDF2L1, KNTC1, SLC37A4, UCHL5, ORC3, BUB1, GABRA2, DECR1, NDUFB6, ENOPH1, ALG6, SNRPA1,
RMI1, BCCIP, DSN1, CERS1, DBF4, PEX2, GAS2, GPN3, ZNF16, GGH, ADH5, MSH6, RAD51AP1, PARPBP, MED28, AURKA, NT5DC2, HSPD1, KIF18A, RGS7, SEPHS1, MELK, SOAT2, SHMT2, NUDT21,
CENPM, IDI1, CENPS-CORT, HAUS4, SULT1E1, SRBD1, VWA1, MYC, RBM3, UQCRC2, NTAQ1, STOML2, RAD51, SQLE, DHX35, RFWD3, FZD4, NUP54, GATM, POLE, NUP155, SEMA5A, RBM14-RBM4, ZBED8, ANKRD27,
SH3D19, RAD54B, GDPD5, CDKN3, AIFM1, SMC3, TEDC2, ECI1, MNS1, DTYMK, ANP32B, CBX5, H2AZ2, SNRPD2, ABHD10, RBMX, AGGF1, LSM2, SRR, NME4, KLHL26, GINS3, PTTG1, RBM12B, POLD2,
PLEKHS1, EIF3K, SHCBP1, RBL1, MTF2, CXCL5, RIDA, RARRES1, ADI1, PTDSS1, SLBP, NSD2, KIF22, PAXIP1, CDK2, H2AZ1, CBFA2T3, PPID, FZD7, PXMP2, PLIN2, TMEM243, TAF4B, PTGES3, DONSON,
S100B, USP46, ERCC6L, CER1, CHAF1A, COX16, CALB1, ATP5MC3, NUP93, KIFC1, FAM107A, CCNF, CXADR, CD200, ADD3, PMP2, NUDT2, SLC27A2, NCKIPSD, HSPA14, PAICS, AQP4, BRD7, KBTBD11, PTPRD,
LRRC59, PCBD1, RNASE4, VASH2, SNRPF, ST3GAL6, ARHGAP19, ZNF302, IGFBP2, PCLAF, MRPS27, POP5, HMBS, ORC6, ENPP2, IFITM2, SFXN1, NDUFS3, PARP2, SLC25A13, DNMT1, SLC25A5, CEP192, TMEM267, ADGRL3,
LLGL2, IFITM3, CDC25A, TSPAN7, MMP15, SPRY2, AK4, TEAD4, IPO5, ATAD5, PRDX4, ERI2, CEP55, PROS1, FABP7, USP39, SEPTIN7, SNRNP40, CASP8AP2, COG2, PGCKA1, CEBPG, NDUFB11, OSGIN2, SKI,
NEUROD1, TOMM22, ATP1B2, HAUS7, BCS1L, NUP205, ARMCX5, CTNND2, EHHADH, MID1IP1, METRN, TMEM70, FANCG, SDHAF3, HELLS, NCAPD3, APOA2, GORASP2, PHOSPHO2-KLHL23, SRD5A3, ANKRD49, POLD3, NREP, MYO10, PTPRZ1,
ABCD3, EIF2B3, TOMM20, CNPY3, GCSH, GJB1, EPCIP, DLAT, HMGA2, RAB33B, DPYD, DPAGT1, IREB2, NUP43, GGA3, TLR5, ARMC1, COL1A2, RNF138, LRRC40, FAIM, TUBGCP4, CDK7, TRIM28, PPA2,
LETMD1, CHEK2, GPR19, RBM42, ALG5, ALDH8A1, RAB15, RUSC1, POLR2D, DDX39A, AP2S1, DCAF16, MAK16, TMEM183A, RBBP5, SARS2, RPL22, URI1, ZFAND1, COPZ1, RFXAP, SLC39A7, HMGB1, ANAPC1, CS,
COX6B1, ATP2B1, C2CD5, TCERG1, RRP15, TIMELESS, GCAT, GSTCD, SRP9, AKR7A2, UQCRFS1, ANAPC5, SUV39H2, RALY, ADH6, RWDD3, RPIA, QSER1, FN3KRP, PSMA3, EXOSC9, BBOX1, KPNA2, COL21A1, TUBD1,
FOCAD, CYP51A1, HDAC3, SCRG1, DDOST, MRPL17, OXR1, NXT1, NPM3, FUT4, SMIM8, HEY2, ACTL6A, ASTE1, NEK4, DEK, SSRP1, PLCXD1, CHI3L1, DARS2, C4BPA, RIT2, RANBP1, AZIN1, HIRA,
RRM2, HAUS3, GOLT1B, DHCR7, SORL1, RMND1, EPB41L2, GALP, EIF4A3, SRD5A1, CENPI, AHCY, EMID1, BNIP3, XPO7, C5, HSPA9, METTL18, B3GAT1, PGAP2, EIF3E, GPRC5C, RABL3, OBI1, NCAM2,
THNSL1, GDF10, HMGXB4, IMPA2, JAM3, ISG20L2, EIF4EBP1, POT1, SYNE2, NAE1, SRP72, GALK2, CENPX, C1QBP, SRSF2, TIMM8A, ATP8A2, POLR3K, ZNF83, KCTD11, RPN2, IL10RB, NSDHL, NDP, GABRA1,
CHL1, EIF2S2, ZBTB10, LIPC, TMEM242, SATB2, NAGA, CRYM, MANEA, TF, NUP107, AKR1D1, SRSF3, KAZALD1, IFNAR2, CPOX, IL7, CHAF1B, IKZF2, DENND10, PRKCB, CAMK4, SYNGR2, NOL9, RNASE6,
CTCF, CALM3, POLR1E, SLC44A1, DEPTOR, PTPRG, NUCKS1, PPT1, SNTG1, PGR, CPB2, SLC25A10, CXCL6, NME6, PELI2, PPM1H, CRIPTO3, CDCA4, ABCB7, PLPPR1, ZNF552, NUP133, PDIA6, ZWILCH, KCNK5,
SPRY4, ABL1, CDCA8, THG1L, GLDC, MLC1, MRPL23, SLC16A10, PDHA1, ABI3BP, SLC2A2, SLC2A4RG, TNFRSF11B, CETN2, CHEK1, RPAIN, TOPORS, ORC4, PRPS2, MSMO1, SAP30BP, DELE1, TRA2B, FAF1, STIL,
POLK, THAP7, NOL11, TYRO3, PDIA4, TRAPPC4, TMEM39A, TASP1, PRKRA, HSD3B1, ANK3, NFYB, NUS1, HBG1, RAMP3, POP7, HSPB2, ECT2, PIGK, SNRPB2, HSPA5, ICMT, TMEM258, DNMT3L, FXYD6-FXYD2,
XRCC6, GNE, CENPN, GPA33, NOX1, RAB20, PGAP4, ZNF22, U2SURP, PYDC1, PEX11A, ANG, MUC16, UBE2L3, ITGA4, ZMYM1, OSGEPL1, BARD1, TRDMT1, PTGDS, FANCF, SDHD, OXCT1, TRIL, ACADL,
CYB5B, INPP5A, PPIB, CDC42EP4, TEX30, DNAJC9, NUBPL, THAP1, SUMO2, RAD54L, TRMT11, GABRA6, SLC25A1, ATF4, ITGB2, BRIX1, MCRS1, NPR2, EPHX2, NUTF2, PIGN, SELL, MRPS2, CDH19, B4GAT1,
TMSB15B, ATP5F1A, FAM20B, SNRPE, RNASE2, MIS18BP1, COMMD8, NUP62, MLH1, ABCE1, SNRPD3, TPK1, CREB3L2, SELENOF, POLR1G, RHOBTB3, TOR3A, IMPACT, VTA1, SF3A3, TACC3, RLIG1, FABP1, DOK5, ESRP1,
TMEM160, ZNF107, CALML4
